Organism: Homo sapiens
Source: Harmonizome dataset Carcinogenome Chemical Perturbation Carcinogenicity Signatures
Set type: small molecule perturbation
Association: gene-small molecule perturbation associations by differential expression of gene following small molecule perturbation
Measurement: gene expression by L1000 assay

Increased expression (10):
TSEN2 CCP110 STK10 GARRE1 TBX2 MICALL1 CASP7 BACE2 AGR2 LGMN

Decreased expression (11):
- ANXA2 (annexin A2)
- TIMP1 (TIMP metallopeptidase inhibitor 1)
- CYCS (cytochrome c, somatic)
- NUP85 (nucleoporin 85)
- TLK2 (tousled like kinase 2)
- SLC38A12 (solute carrier family 38 member 12)
- PARP2 (poly(ADP-ribose) polymerase 2)
- SORBS3 (sorbin and SH3 domain containing 3)
- SCAND1 (SCAN domain containing 1)
- NAT9 (N-acetyltransferase 9)
- DUSP8 (dual specificity phosphatase 8)

Gene set: CRCGN016_MCF10A.WT.HP_24H:D11
rosi with tphp perturbation at 24 h in MCF10A.WT.HP (Carcinogenome)
